Organism: Homo sapiens
Source: Enrichr library LINCS L1000 Chem Pert
Set type: genes differentially expressed after treatment with a drug or compound
Resource: https://clue.io/

Up-regulated or higher (103):
UBQLN2 C5 MAIP1 HLA-C XK ZNF93 SLC27A3 EDEM1 EML4 FAM13B CASP5 GRID2 GZMA BLOC1S1 COPS7A GREM2 JPT2 COL1A1 PPP2R3C HIGD2A FBXO9 APAF1 CST8 CASP4 DDX28
CCL25 AKR1C1 RHOA FBXL12 FOXRED2 CENPE BCL10 RRAGA DNMT3L NOP14-AS1 GYS1 CALR KIF20A COX16 IKBKE DNASE1L2 PCLAF FCAR ATP9A VWA7 HNRNPH2 TGFB2 AP2S1 CSHL1 CXCR4
MYBL2 ZYX RBM15B CDC45 MEAK7 TBC1D9B EPOR HSD17B11 GUCY1B2 GUCY1B1 FGD1 ASRGL1 HHLA1 ZNHIT2 HIGD1B CORO2B BCKDK ICMT INPP4A CDH3 PIP4K2B CD6 CROCC IKBKB POLE2
ATP2B1 CPA4 SNCA COTL1 GTSE1 CXCR3 CRCP ACOX3 BICD2 TFDP1 CTF1 MNAT1 MVB12B UBE2C SPACA9 ZNF783 ZNF10 CORT ADRA2B ZSCAN12 DYRK1A ACO2 AKR1C2 URI1 ADH5
CD244 MYLK H4C4

Down-regulated or lower (57):
- AADAC (arylacetamide deacetylase)
- ADRA1A (adrenoceptor alpha 1A)
- AHCYL2 (adenosylhomocysteinase like 2)
- ANO10 (anoctamin 10)
- ATP5MJ (ATP synthase membrane subunit j)
- ATXN7L1 (ataxin 7 like 1)
- BBIP1 (BBSome interacting protein 1)
- BLMH (bleomycin hydrolase)
- C6orf62 (chromosome 6 open reading frame 62)
- CACNA1I (calcium voltage-gated channel subunit alpha1 I)
- CADM4 (cell adhesion molecule 4)
- CCHCR1 (coiled-coil alpha-helical rod protein 1)
- CD164 (CD164 molecule)
- CD4 (CD4 molecule)
- CDC16 (cell division cycle 16)
- CEBPE (CCAAT enhancer binding protein epsilon)
- CEP97 (centrosomal protein 97)
- CLCNKB (chloride voltage-gated channel Kb)
- COPE (coat protein complex I subunit epsilon)
- DCAF8 (DDB1 and CUL4 associated factor 8)
- DTL (denticleless E3 ubiquitin protein ligase adapter)
- DUSP26 (dual specificity phosphatase 26)
- EID1 (EP300 interacting inhibitor of differentiation 1)
- EML3 (EMAP like 3)
- FAM234B (family with sequence similarity 234 member B)
- FKBP14 (FKBP prolyl isomerase 14)
- FLAD1 (flavin adenine dinucleotide synthetase 1)
- FPGS (folylpolyglutamate synthase)
- HDC (histidine decarboxylase)
- IFNA14 (interferon alpha 14)
- IFNA2 (interferon alpha 2)
- IGF1R (insulin like growth factor 1 receptor)
- IGF2R (insulin like growth factor 2 receptor)
- IGFALS (insulin like growth factor binding protein acid labile subunit)
- IL16 (interleukin 16)
- IQCH (IQ motif containing H)
- ITGA2B (integrin subunit alpha 2b)
- KBTBD2 (kelch repeat and BTB domain containing 2)
- KCNA6 (potassium voltage-gated channel subfamily A member 6)
- L1CAM (L1 cell adhesion molecule)
- LHX1 (LIM homeobox 1)
- LMO4 (LIM domain only 4)
- MELK (maternal embryonic leucine zipper kinase)
- MTERF3 (mitochondrial transcription termination factor 3)
- NR0B1 (nuclear receptor subfamily 0 group B member 1)
- NR0B2 (nuclear receptor subfamily 0 group B member 2)
- PDE4DIP (phosphodiesterase 4D interacting protein)
- PHC1 (polyhomeotic homolog 1)
- QTGAL (queuosine-tRNA galactosyltransferase)
- RETREG2 (reticulophagy regulator family member 2)
- SNHG32 (small nucleolar RNA host gene 32)
- SNX6 (sorting nexin 6)
- XBP1 (X-box binding protein 1)
- XPNPEP2 (X-prolyl aminopeptidase 2)
- ZNF821 (zinc finger protein 821)
- ZNF83 (zinc finger protein 83)
- ZNF91 (zinc finger protein 91)

Set: CPC006 MDST8 6H-niclosamide-10.0
